CPC004 HCC515 6H-rottlerin-10.0
Homo sapiens, Enrichr library LINCS L1000 Chem Pert

Set type: genes differentially expressed after treatment with a drug or compound
Resource: https://clue.io/

Up-regulated or higher (58):
KNL1, MEIS3P1, HECW1, TERF2IP, NBR1, EMC7, CPNE3, DRD2, INTS9, SLC29A1, ZSCAN12, MAP2K2, RPS6KB1, ADCY2, TBC1D1, PLXND1, ARID5B, ZNF821, NCR3, ZNF84, CDK10, SLC30A10, DHRS7, ZPBP, DYNC2LI1,
CMPK1, PLSCR4, PGAM1, ZNHIT1, ZRSR2, ZZEF1, NCR1, CDH3, POLR1HASP, GUF1, SLC27A3, ASRGL1, RIMS2, EIF4E, ZYX, ZNF93, RFX1, ZP2, ZNRF4, C5, MTMR7, CCL25, MT1G, CEP57, CAT,
PLS3, ZSCAN16, ZNF839, SPINK2, ECEL1, PLSCR2, ARHGEF6, ATXN10

Down-regulated or lower (45):
- RRN3 (RNA polymerase I transcription factor RRN3)
- METTL4 (methyltransferase 4, N6-adenosine)
- CD7 (CD7 molecule)
- GPR88 (G protein-coupled receptor 88)
- CCDC33 (coiled-coil domain containing 33)
- KCND3 (potassium voltage-gated channel subfamily D member 3)
- SLITRK2 (SLIT and NTRK like family member 2)
- FUBP1 (far upstream element binding protein 1)
- OXA1L (OXA1L mitochondrial inner membrane insertase)
- CASKIN2 (CASK interacting protein 2)
- ADRA1A (adrenoceptor alpha 1A)
- DCP1A (decapping mRNA 1A)
- CLN3 (CLN3 lysosomal/endosomal transmembrane protein, battenin)
- EED (embryonic ectoderm development)
- EIF4E (eukaryotic translation initiation factor 4E)
- AKAP7 (A-kinase anchoring protein 7)
- NALF2 (NALCN channel auxiliary factor 2)
- B3GALT1 (beta-1,3-galactosyltransferase 1)
- ELK4 (ETS transcription factor ELK4)
- ELF4 (E74 like ETS transcription factor 4)
- CCHCR1 (coiled-coil alpha-helical rod protein 1)
- CLEC7A (C-type lectin domain containing 7A)
- RPAP1 (RNA polymerase II associated protein 1)
- CD81 (CD81 molecule)
- IL16 (interleukin 16)
- AGXT (alanine--glyoxylate aminotransferase)
- IGFBP3 (insulin like growth factor binding protein 3)
- P2RY2 (purinergic receptor P2Y2)
- SESN1 (sestrin 1)
- PUS7L (pseudouridine synthase 7 like)
- EP300 (EP300 lysine acetyltransferase)
- KLHL20 (kelch like family member 20)
- DBH (dopamine beta-hydroxylase)
- CDC14A (cell division cycle 14A)
- API5 (apoptosis inhibitor 5)
- EIF5A (eukaryotic translation initiation factor 5A)
- CNOT4 (CCR4-NOT transcription complex subunit 4)
- BAHD1 (bromo adjacent homology domain containing 1)
- NOC2L (NOC2 like nucleolar associated transcriptional repressor)
- CHD3 (chromodomain helicase DNA binding protein 3)
- ADGRB1 (adhesion G protein-coupled receptor B1)
- MELK (maternal embryonic leucine zipper kinase)
- DSP (desmoplakin)
- ANKRD12 (ankyrin repeat domain 12)
- CCDC40 (coiled-coil domain 40 molecular ruler complex subunit)
